equilin
Homo sapiens, DSigDB

Evidence: expression signature from Connectivity Map microarrays

Up in MCF7 cells (6):
- MYBL1 (MYB proto-oncogene like 1)
- NAV2 (neuron navigator 2)
- MAFF (MAF bZIP transcription factor F)
- SLC7A11 (solute carrier family 7 member 11)
- CHAC1 (ChaC glutathione specific gamma-glutamylcyclotransferase 1)
- EGR3 (early growth response 3)

Down in PC3 cells (1):
CYP1B1
